# BRD-K53349319

Organism: Homo sapiens
Source: Harmonizome dataset LINCS L1000 CMAP Chemical Perturbation Consensus Signatures
Set type: small molecule perturbation
Association: gene-small molecule associations by differential expression of gene following small molecule perturbation
Measurement: gene expression by L1000 assay

Increased expression (7):
- LGALS9 (galectin 9)
- TNFRSF11A (TNF receptor superfamily member 11a)
- RAB4A (RAB4A, member RAS oncogene family)
- DZIP3 (DAZ interacting zinc finger protein 3)
- ZBED4 (zinc finger BED-type containing 4)
- CCL23 (C-C motif chemokine ligand 23)
- EPS8L1 (EPS8 signaling adaptor L1)

Decreased expression (17):
- DNAJA3 (DnaJ heat shock protein family (Hsp40) member A3)
- HS2ST1 (heparan sulfate 2-O-sulfotransferase 1)
- GLYR1 (glyoxylate reductase 1 homolog)
- RAB11FIP3 (RAB11 family interacting protein 3)
- PTDSS2 (phosphatidylserine synthase 2)
- CHIT1 (chitinase 1)
- HMOX2 (heme oxygenase 2)
- PAM16 (presequence translocase associated motor 16)
- METTL22 (methyltransferase 22, Kin17 lysine)
- PEX10 (peroxisomal biogenesis factor 10)
- BTN2A3P (butyrophilin subfamily 2 member A3, pseudogene)
- TMEM186 (transmembrane protein 186)
- UBIAD1 (UbiA prenyltransferase domain containing 1)
- TGFBR2 (transforming growth factor beta receptor 2)
- USP7 (ubiquitin specific peptidase 7)
- UBN1 (ubinuclein 1)
- EXD3 (exonuclease 3'-5' domain containing 3)
